# GSE213588 10 V 5 TRAMETINIB HUMAN

Organism: Homo sapiens
Source: Enrichr library RummaGEO DrugPerturbations 2025
Set type: genes differentially expressed after treatment with a drug or compound
Resource: https://rummageo.com/

Up-regulated or higher (1066):
ABCB4, ABCB5, ABCC10, ABCD4, ABHD15, ABHD4, ABI1, ABL1, ABLIM3, ABR, ABTB1, ACACB, ACAD10, ACAD11, ACAN, ACCS, ACIN1, ACOXL, ACSF2, ACTMAP, ACTN2, ACYP2, ADAMTS10, ADAMTS13, ADAMTS7,
ADAMTSL1, ADAMTSL4, ADAMTSL5, ADCY2, ADCY5, ADCY6, ADGRA2, ADGRB1, ADHFE1, ADM2, ADPRM, ADSS1, AFG1L, AFG2B, AGAP4, AGO4, AHRR, AJUBA, AK9, AKAP17A, AKAP7, AKAP8, AKIP1, ALDH3B1, AMOTL2,
AMZ1, ANGPTL7, ANKMY1, ANKMY2, ANKRA2, ANKRD23, ANKRD53, ANKS3, ANKZF1, ANPEP, AP1G2, AP2A2, AP5Z1, APBB3, APLF, APOBEC3F, APOBEC3G, ARHGAP23, ARHGAP24, ARHGAP31, ARHGEF10L, ARHGEF17, ARMCX1, ARMCX2, ARMCX3,
ARMH3, ARMH4, ARRDC3, ASAP3, ASB11, ASPA, ATAD3C, ATF3, ATF4, ATG16L2, ATG2A, ATP10A, ATP6V1B1, ATP8B3, ATP9B, ATXN3, AUH, AXIN2, AZIN2, B4GALNT3, B4GALT4, BACE2, BBC3, BBOF1, BBS1,
BBS2, BBS4, BBS5, BDH2, BEAN1, BEND5, BEND6, BEST1, BEX4, BHLHE41, BMF, BMP8A, BORCS8-MEF2B, BPHL, BRD2, BTBD10, BTG1, C14orf132, C1orf198, C1orf50, C1QTNF3, C20orf96, C2orf72, C3orf18, C4A,
C4orf33, C6orf62, C6orf89, C9orf85, CA5B, CABLES1, CACFD1, CACNB1, CALCOCO1, CAMK2A, CAPN12, CARD14, CARD16, CARNS1, CATSPERE, CBR4, CC2D1B, CCDC142, CCDC146, CCDC149, CCDC171, CCDC191, CCDC25, CCDC30, CCDC66,
CCDC7, CCDC85A, CCDC91, CCDC9B, CCN3, CCN5, CCNB1IP1, CCNDBP1, CCR6, CD36, CD44, CDC42BPG, CDC42EP4, CDH15, CDH19, CDH26, CDHR1, CDK15, CDKN2AIP, CDNF, CEMIP, CENATAC, CEP63, CEP89, CEP95,
CERS4, CES2, CFAP61, CFAP65, CFL2, CHADL, CHD3, CHD6, CHFR, CHKA, CHKB, CHSY3, CHURC1-FNTB, CIMAP3, CIRBP, CLCN2, CLCN6, CLCNKA, CLCNKB, CLDN15, CLEC2D, CLEC4F, CLHC1, CLIP3, CLK3,
CLK4, CLTCL1, CMTM3, CNNM2, CNNM3, COBL, COL11A2, COL24A1, COL6A2, COLEC11, COLQ, COPS5, COQ8A, CORO7-PAM16, COX18, COX19, CPAMD8, CPQ, CPT1A, CPT1B, CPXM2, CRBN, CRELD1, CRMP1, CRYAB,
CRYZL1, CSAD, CSPP1, CTDSP2, CTIF, CTSK, CUL7, CUL9, CXorf38, CYP20A1, CYP27C1, CYP2R1, CYP39A1, CYTH1, DCAF6, DCAKD, DCLK2, DCLRE1C, DDIT3, DDR1, DDX19B, DDX42, DENND3, DENND5A, DEPDC5,
DGKA, DHDDS, DHRS12, DHX29, DHX58, DHX9, DIPK1C, DIS3L2, DISP1, DISP3, DLGAP4, DMTF1, DNAI4, DNAJA4, DNAJC1, DNAJC18, DNAJC25, DNASE1, DNHD1, DOCK6, DPP4, DPP9, DRAM2, DRC4, DSCAM,
DUSP12, DUSP22, DUSP28, DUSP3, DXO, DYNC1I1, DYNC2I1, EEIG1, EFCAB6, EFHC1, EFHD1, EFL1, EGLN3, EHHADH, EIF4A2, EIF5, ELFN1, ELMOD3, ELP2, EMP1, ENGASE, ENTHD1, ENTREP1, EOMES, EPC1,
EPOR, EPS8L2, ERAP2, ERCC5, ERMAP, ERMARD, ESRP1, EVC2, EZH1, F8, FAAH2, FAHD2B, FAM114A2, FAM149B1, FAM151B, FAM185A, FAM193A, FAM193B, FAM53B, FAXDC2, FBLN2, FBXL2, FBXL20, FBXL8, FBXO31,
FBXO38, FBXO41, FBXW8, FCHSD1, FGFR3, FGGY, FIG4, FLACC1, FLCN, FLYWCH1, FMO4, FNDC11, FOXF2, FOXO4, FYCO1, FYRD1, GAA, GABARAPL1, GABBR1, GADD45B, GADD45G, GAL3ST3, GALK2, GALM, GALNS,
GALNT3, GARNL3, GAS6, GCNA, GDAP1, GDPD5, GGPS1, GGT7, GIN1, GIPR, GLB1, GLUL, GMIP, GNPAT, GOLGA6L9, GON4L, GORASP1, GPHRA, GPNMB, GPR108, GPRASP2, GPRC5B, GRB7, GRIK5, GSTA4,
GSTM2, GTF2H1, GTF2IRD1, GTF2IRD2B, GTPBP1, GYS1, H2AC6, H2BC15, H2BC21, H2BC5, H4C15, HACD1, HAPLN3, HAS2, HAUS2, HBP1, HDAC11, HDAC5, HEATR6, HECTD3, HELQ, HELZ2, HEMK1, HHAT, HIBADH,
HINFP, HIRA, HLA-E, HNMT, HNRNPH1, HNRNPH3, HNRNPLL, HOGA1, HPGD, HPS4, HPS5, HSD17B11, HTATIP2, ID2, IFRD1, IFT122, IFT140, IFT172, IFT81, IGDCC4, IKBKB, IL17D, IL17RA, IL1R1, IL31RA,
ING3, INO80, INPP5B, INPPL1, INTS13, INTS4, IP6K3, IQCN, IRAK4, IRF9, ITFG2, IVNS1ABP, JUN, KANK3, KANSL3, KATNAL2, KATNIP, KCNE2, KCNIP3, KCNJ13, KCNS1, KCP, KCTD18, KCTD19, KCTD7,
KDM4B, KDM5D, KDM6B, KIAA0319L, KIAA1614, KIAA1755, KIF7, KIFC2, KIZ, KLC4, KLF2, KLF4, KLHDC1, KLHL17, KLHL35, KNDC1, KREMEN1, KRTAP11-1, KSR1, KYAT3, L1CAM, L3MBTL1, L3MBTL4, LCTL, LDAF1,
LETMD1, LIAS, LLGL1, LMBR1L, LMBRD1, LMNB2, LMOD1, LMTK1, LOC102724560, LPIN1, LPIN3, LRRC27, LRRC37A2, LRRC37A3, LRRC37B, LRRC39, LRRC75B, LTBP4, LTK, LUC7L, LYPD1, MAGOHB, MAMLD1, MAN2A2, MAN2B2,
MANBA, MAP2K5, MAP3K12, MAP3K3, MAPK8IP3, MAPT, MARCKS, MATN2, MATN4, MATR3, MAU2, MCCC1, MCEE, MCF2L, MDGA1, MEGF6, MEGF8, METTL22, METTL25B, MFGE8, MFSD11, MICAL1, MKNK1, MLIP, MMP13,
MMP2, MMP24, MMS19, MNMIP1, MPP3, MRAS, MREG, MROH1, MRPL44, MRRF, MTA3, MTERF4, MTFR1L, MTG2, MTHFR, MTMR10, MTO1, MTRF1L, MTSS2, MTURN, MUC20, MX2, MXD4, MXI1, MYADM,
MYH7B, MYNN, MYO15A, MYO15B, MYO9B, MYOT, N4BP2L1, NAGLU, NAGS, NAIP, NAPB, NARS2, NAT16, NATD1, NBAS, NBEAL2, NBPF10, NBPF11, NBPF12, NBPF14, NBPF19, NBPF26, NBPF3, NCOA5, NCSTN,
NDRG1, NDUFAF6, NEK3, NEK8, NEK9, NEMF, NEURL4, NFATC4, NFIX, NFRKB, NINL, NIPSNAP3B, NISCH, NIT1, NKX6-1, NLRP4, NLRX1, NOA1, NOL3, NOXRED1, NPEPPS, NPHP3, NPHP4, NPIPA9, NPIPB11,
NPIPB3, NPIPB5, NPRL2, NR1D1, NR5A2, NT5C2, NT5C3A, NTRK2, NUDT17, NUMA1, NUPR1, NVL, NXF1, OBSCN, OCA2, OCLN, ODAD4, ODR4, OFD1, OGA, OGDHL, OPTN, ORAI3, OSBPL9, P2RX4,
P2RX6, P2RX7, PACS2, PADI2, PAFAH2, PAIP2B, PANK2, PANK4, PAPLN, PARP3, PARP6, PAX3, PBX4, PCCA, PCDHGB2, PCNP, PCNX2, PCOLCE, PCSK2, PCSK4, PCSK6, PCSK7, PDCD4, PDE4DIP, PDE6G,
PDLIM1, PDZD2, PDZD7, PDZRN3, PGBD5, PHACTR1, PHF11, PHF21A, PHKA2, PHYKPL, PI4KA, PIAS3, PIGB, PIGG, PIGO, PIGV, PIK3IP1, PITPNM3, PITX2, PIWIL3, PKD1L1, PLA2G6, PLD2, PLEKHA6, PLEKHG4,
PLEKHG5, PLEKHM1, PLEKHM2, PLIN1, PLP1, PLPP1, PLXNA3, PLXNB1, PLXNB2, PLXNB3, PMS2, PNPLA7, PNRC1, POFUT2, POLGARF, POLM, POLR2J3, POLR3C, POMT1, POMT2, POMZP3, PPM1M, PPM1N, PPP1R21, PPP2R2B,
PPP2R5B, PPP3CC, PPP4R1, PRDM7, PRELID3A, PRELP, PRICKLE1, PRKAB1, PRKCH, PRKD1, PRKRIP1, PRMT9, PRPF3, PRPF38B, PRR3, PSD2, PSEN1, PTBP2, PTCD2, PTEN, PTGDS, PTGR2, PTK2B, PTPRH, PTPRS,
PTTG1IP, PYROXD1, QRFP, R3HDM2, RAB44, RABGGTB, RAD52, RANBP10, RAP1GAP, RAPGEF1, RARS2, RASGEF1A, RASGEF1B, RASGEF1C, RASGRP3, RBM14-RBM4, RBM39, RBM43, RBM5, RBMS2, RBMX, RBPJL, RBPMS, RCAN2, RCBTB2,
REXO5, RFTN2, RGL3, RHBDD2, RHBDD3, RHBDF1, RHOB, RHOBTB1, RIMKLB, RIN2, RINT1, RIOK3, RMDN1, RNASEL, RNF122, RNF123, RNF13, ROBO3, RPS6KA2, RRAGB, RSRC2, RTN2, RTTN, RUFY1, RWDD2B,
RXRB, SAMD11, SCD, SCIN, SCMH1, SCPEP1, SCYL3, SDCCAG8, SEC31B, SEC61A2, SELENOO, SEMA4G, SEMA6C, SERHL2, SERPINF1, SETD4, SETD9, SETDB1, SETDB2, SFXN3, SGSH, SH3BGRL, SIAE, SIDT2, SIM2,
SIN3B, SIRT5, SLC13A3, SLC15A4, SLC16A2, SLC16A4, SLC16A5, SLC18B1, SLC1A3, SLC22A4, SLC25A23, SLC25A26, SLC25A34, SLC27A1, SLC29A3, SLC2A4, SLC35E2B, SLC35G1, SLC38A1, SLC38A6, SLC40A1, SLC44A2, SLC4A3, SLC4A5, SLC5A10,
SLC6A17, SLC6A8, SLC7A4, SLC7A5, SLC7A6OS, SLC9A8, SLC9B1, SLC9D1, SLIT3, SMAD6, SMG6, SMG7, SMIM10L2B, SMOX, SNAI2, SNRNP48, SNX25, SNX27, SNX33, SNX6, SORCS2, SOX4, SP100, SPACA9, SPATA18,
SPATA22, SPECC1, SPEG, SPIDR, SPMIP4, SPTBN5, SREBF2, SRGAP2, SRRM1, SRSF3, SRSF4, SRSF6, SSH3, SSUH2, ST6GALNAC2, ST6GALNAC6, ST7L, STAC, STAT2, STAT6, STIM1, STK16, STK32A, STK36, STK4,
STON1, STX1A, SULT1C4, SULT4A1, SUPT3H, SYK, SYNGAP1, SYNPR, SYT12, SZT2, TAF1D, TAMM41, TANGO2, TAOK3, TAPBPL, TARS3, TASP1, TATDN1, TBC1D15, TBC1D17, TBC1D19, TBC1D22B, TBC1D2B, TBC1D3L, TBCE,
TBCK, TBKBP1, TBL2, TBX19, TCTA, TCTN2, TECPR2, TEKT3, TFAP2A, TFE3, TFEB, TGFBR2, THBS3, THBS4, THNSL2, THOC1, THRA, THUMPD2, TIMP2, TINCR, TLE1, TMCO4, TMEM117, TMEM128, TMEM140,
TMEM143, TMEM167B, TMEM185A, TMEM234, TMEM260, TMEM269, TMEM59, TMEM62, TMEM70, TMEM86A, TMEM94, TMOD1, TNPO2, TNS2, TNS3, TOP3B, TP53INP2, TPCN1, TPCN2, TPPP3, TRA2A, TRA2B, TRIM4, TRIM67, TRIT1,
TRMT10B, TRMT44, TRO, TRPM1, TRPM3, TRPM4, TRPV1, TRPV3, TSC2, TSC22D1, TSC22D3, TSGA10, TSNARE1, TSNAXIP1, TSPAN15, TSPYL2, TSSK6, TTC12, TTC21A, TTC23, TTC3, TTC38, TTLL3, TUBG2, TUBGCP6,
TULP3, TXNDC11, TXNIP, TXNL4B, TYRP1, TYW1B, TYW5, UAP1L1, UBE2H, UBFD1, UFSP2, UGT2B7, UHRF2, UIMC1, USP35, USP40, USP48, VAMP4, VAPB, VCPKMT, VEGFD, VEPH1, VILL, VIPAS39, VPS11,
VPS35L, VPS39, VPS8, VPS9D1, WASHC1, WASHC2A, WASHC2C, WASHC3, WDPCP, WDR19, WDR55, WDR59, WHAMM, WIPF3, WNT4, XPC, XPNPEP3, YJEFN3, YPEL3, YPEL4, YPEL5, ZBTB47, ZC3H6, ZCWPW1, ZDHHC1,
ZDHHC3, ZDHHC7, ZFAND3, ZFP41, ZFYVE28, ZKSCAN5, ZMYM5, ZMYND12, ZNF181, ZNF185, ZNF213, ZNF260, ZNF274, ZNF276, ZNF277, ZNF326, ZNF333, ZNF334, ZNF335, ZNF367, ZNF383, ZNF385C, ZNF418, ZNF419, ZNF44,
ZNF517, ZNF561, ZNF671, ZNF740, ZNF76, ZNF766, ZNF773, ZNF846, ZNF862, ZNG1B, ZNG1C, ZNG1E, ZSCAN18, ZSWIM8, ZZEF1, ZZZ3

Down-regulated or lower (1808):
TTF2 GMPS CIMIP2C IFRD2 RPS6KA5 AURKA ASPM CDR2 ITGB3 EIF2S1 BCAS2 MANSC1 NOP2 NFKBIE LIN52 DEPDC1B USP18 C11orf58 MTHFD2 SLC25A5 HR COL15A1 C4orf46 PFDN2 SLCO5A1
ZBTB7A PCNA TAF7L ST3GAL6 SYNCRIP LSR LOXL4 TMPO PGAM4 RANBP1 B4GALT1 PHF19 WBP11 CHERP TMEM14A RIOX2 KCNG3 PI4K2A GSKIP NR4A3 KPNA3 ESPL1 HEXB DTYMK H2AZ2
MTCH2 FAF2 EIF2S3 RTN4IP1 GOLGA7B SCFD2 CDCA7L AKR1A1 BORA ST3GAL5 PPP2CB SIGMAR1 PWP2 ILF3 TIFA ZNF680 NEIL3 MMD SMC1A MACROH2A1 SHMT1 EEF1E1 SLC47A1 THEM4 BRCA1
LMNB2 ASB9 DTX3L GSTCD XRCC3 ORAI1 TENT5C CCNE2 SPATS1 TPD52 PPP2R2A SRPRB ELOA ANGPT2 SNRNP40 ITGA7 RFX5 DNAJA1 GART CCNB1 PRMT5 SLC25A32 WDHD1 PPARGC1B TIMELESS
CDK2AP1 HMGB1 CFAP298 SCML4 MYCBP HNRNPK VARS1 MLLT11 AVPI1 MSX1 CDKN3 EXT1 PNN UTP4 ABCE1 TMEM185B TDRD7 ETV4 HJURP MYC PGRMC1 PACSIN2 GOT2 SLC35E1 HNRNPA3
VGF CEBPB TARDBP CIAO1 CEP78 IFI16 VBP1 LOXL2 FAM241B OSTC PGF MAP1LC3B CDCA2 POGLUT3 MAP2K3 SINHCAF CPNE1 EFR3B ATP6V1B2 ENO1 NUP210 MED4 MAFF NUDC ZNF121
RRM2 BAAT NUP62 RBBP6 COTL1 STIMATE CXADR CMTM7 SPRY4 ITPRIPL1 POLD1 CISD2 USP1 SNTB1 POLR1A PAQR4 VPS26A KBTBD2 CEBPZ MLXIP DYNLT3 CBX3 MMS22L TES RECQL4
PSMD2 SNRNP25 TMX4 LEPROTL1 BOLA3 DAB2IP TTYH3 THOP1 RBM22 MIMS1 RAP1GAP2 FANCE ZWINT TMEM255A FAT2 HMGN1 ARMC6 NUDT8 DENND4B CORO2B GINS2 COL2A1 SPATS2L LMNB1 MRPL57
TIMP3 RCCD1 YWHAH LRR1 UQCRFS1 FARSA SMAP2 PXK PRPS1L1 MCL1 STK10 GAPDH RNF166 RADX PKM ORAI2 ARF3 KDELR2 PSME3 E2F6 PFN1 SRP19 HELLS UBE2V2 TIGAR
WTAP HNRNPA2B1 FOXK2 MMP12 TRAF3IP2 TSLIG3A TADA1 WFDC1 KIF15 ABHD17C WDR4 ACSL5 RSL1D1 MIDN MCTS1 SEPTIN6 POLA2 H2AX NETO2 COA6 VOPP1 DDX19A CAPZA1 EMC1 GPR3
LY6E HROB POLR3G CCNE1 PRIM2 SNX24 YRDC LRP5 SH2B3 IER3 OAT TK1 FCGR2A STK32B CLDN12 NKRF CTXND1 TMEM38B CBX4 IPO4 RRAD SFRP1 GNAZ HPRT1 TRAF3
INSIG1 PCBP1 ZNF710 POLR1B ANKRD40 CASP7 TFG IQGAP3 TCEAL6 TUSC3 PSMD14 RASD1 PGM2 TMEM109 ARHGAP11A NIP7 SPRED2 CCNA2 CEP85 NALF2 CDCA8 THAP10 MCM3 FKBP5 XXYLT1
UBE2N SPC24 SCAF4 POLD3 SLC5A6 MSANTD3 TUBB4B MRPL52 HDAC2 CCSAP UCN2 TAF9 CYP51A1 PDHA1 WDR77 NUDT21 E2F2 TSEN15 RHEBL1 SPG21 KIF24 SPC25 TRAF4 TCOF1 KCNJ12
SLC45A3 BLM ZNRF3 MTERF3 KIF11 CTTN HSPA9 ADO OGFOD1 KIF20B APOC2 C10orf90 STK17B ARRB1 INTS7 CCDC85C UQCC5 KCNH8 TXLNA MRPL16 METTL21A WWTR1 FEN1 PLEKHA4 CENPE
NPPC USP14 ARHGAP19 ZC3H18 FASTKD2 SPATA2 STMN1 RNF125 HMGCS1 SF3B4 RAD51C RIOX1 PRELID3B CHST6 GPATCH4 HMGXB4 TBC1D4 MYD88 RAD23B SYNGR2 GTPBP4 ZNF267 ARPC5L DUSP7 IGFBP4
KNSTRN TMEM164 RWDD4 PERP PRDX1 PRPF19 MTF2 NUP50 SNRPB2 RAP1B SCLT1 PSAT1 UBE2K SLC25A10 GLB1L2 SQLE CHURC1-FNTB CENPO DSCC1 RFC2 RPF1 PARP1 NAP1L5 TMEM237 IRAK1
TEAD4 DOCK9 RADIL EPHB4 SPCS3 MBNL3 MRPL35 PCYOX1L LACTB2 PSRC1 S100B ZNF367 FOS ZNF551 MNS1 SLC24A4 CHCHD4 AMMECR1 CNN3 YWHAE EIF4E SDF2L1 MAD2L1 LSM5 PBDC1
GRAMD4 SLC1A5 RPL39L GTSE1 TNFRSF12A PIM3 NCAPG FARSB PDIA4 SLC16A3 NRROS ATP6V0E2 HSP90AB1 PDF STARD8 HASPIN UCP2 PTRH2 TIMM8A HEXIM1 DNMT1 SEC61A1 NAA50 VDAC3 VDR
NT5E TLNRD1 MOK SMC3 RLBP1 C1orf115 MCCC2 NQO1 CSF2RA C21orf58 ID1 HNRNPA0 HIGD1A SENP3 WSB2 PREX1 NFE2L3 MRPL50 KPNB1 LAPTM4B PET117 SLC25A33 SAPCD2 CLPTM1L SYAP1
ASF1B ANO1 ADAM23 CENPW NDUFAF4 TMEM229B C17orf58 RAB15 GAPDHS FANCB MMP1 TMC6 RUNX3 METAP1D CCND3 PSMC4 VDAC1 ASAH1 TNNC1 RPS6KL1 TROAP GSPT1 RCC1 RUVBL1 EPHA2
RPL7L1 RAB21 PSMC3IP HSPD1 MPV17L2 DFFA LIN9 USB1 YWHAQ POLR3K PFKP ACTL6A CTNNB1 WDR12 SCO1 RPP25 CALU CKAP2L DHCR24 TOP1 SOAT2 ZNF43 TAF5 ALDH18A1 ZC3H13
MICB PPM1F PGAM5 SNRPG PLPP4 DONSON PITPNB GJB1 SHROOM2 KIF2C RBM8A BRME1 SLCO4A1 ALDH1B1 PYDC1 FAXC CDCA4 UBALD2 ZCCHC24 IER5L IER5 BIRC5 NOP16 ISG20L2 TSPAN3
RCAN1 FANCI XRCC5 TOX2 KIF4A IFNGR2 DUSP14 MPHOSPH6 NCOA3 SS18L2 PA2G4 UQCC2 SLC25A15 TOP2A SUPT16H NOP56 PRDX3 KATNBL1 NEMP1 SH3KBP1 PCDHB11 HMGN2 KIF26A NONO DEGS1
DDX10 PAICS ARPC5 WIPF1 CCT8 DLGAP5 PCLAF ZNF703 MELK NRP2 MT2A SKA1 CCT3 SRF EXO1 GAS2L1 AGK SEC14L3 CHAF1A CASP3 RPF2 S1PR5 LEO1 ANKRD46 ETV5
CMPK1 CEP41 SUB1 SHCBP1 COA7 PLP2 VMA21 LEF1 HSPA1B CENPH PKMYT1 AUNIP SRD5A3 ATOH8 EXOSC6 ACLY WDR3 CENPA CHST2 HMGCR UHRF1 MAPRE2 CYCS SPRED1 FDX1
ACYP1 IFNAR2 CSTF2 PRSS23 CCNJL WEE1 TXNDC5 ACTN1 MYL12A CENPV CDC45 RCL1 CKLF RNF168 FAM111B MCM8 SRGN RNASEH2A SLC27A3 PRAG1 DUT HDGFL3 ZNF566 CDT1 NCALD
TPM3 POLE3 BARD1 AKIRIN1 MGLL PLA1A GDAP2 MOCOS DIAPH1 KANSL1 AHR ZNRF1 MCM7 SSX2IP TAF13 GFM1 TLCD3A DPH2 TYMS MAP6D1 GLDC TMEM97 SLAIN1 ZC3H15 ANXA1
GZF1 TPST1 LPXN SIX1 MRPL42 MSH6 POLR3E BUB1 C12orf75 YWHAG DDX20 SPATA33 SLC16A12 RRP15 PLEKHF1 MAPRE1 NUP107 CTBP2 WWC1 DRAP1 GCH1 PRXL2A MRPS6 EMP2 RBM15
CWC27 BOP1 URB2 CAPN15 MMP8 TAF4 JPT2 LHFPL6 FKBP3 DNAJC9 CEP55 SHROOM3 GPRIN1 TCF7 NDC1 SF3A3 CDK5R1 PRPF38B ARNT2 ANKS1A GNAI3 HSPA14 LSG1 G3BP2 PSMD6
POLE GOLM1 ARF6 PTPRF KATNB1 HMGB2 NUDT5 PVR RBM38 SEC23B CST2 GNB1 FBXL14 XTBD1 SLC25A25 CD70 ADORA2B RAI1 FASTKD5 CEACAM1 FXYD3 FCMR SSB TOB1 ICMT
NOL6 EIF5AL1 RNF145 ISOC1 CNOT9 RAD51 BCHE COPS8 GNPNAT1 TP53 IMMT LRATD2 ATP10B SLAMF7 PHAX GPN3 XPO5 GNG7 CDC42SE1 TSPAN14 BHLHE40 FBXO22 RNF4 SYNJ2 ICAM1
NUDCD1 BRI3BP GPAT3 SPARC TXN2 HSP90AA1 RAD18 STARD7 SAMD4A HNRNPU SKA3 SND1 CDC25C DCLRE1A UTP15 SNX9 RTKN2 LOC102724023 HSPH1 RBBP7 SFXN2 NT5DC2 GTPBP3 MRPL3 ATP1B3
YTHDF2 GMPPB CYGB TEDC1 IDH1 SPAG5 EGR1 RANBP6 C11orf24 TXNDC9 AK6 AASDHPPT TBC1D14 DHFR GEMIN4 LPCAT1 HAT1 IDI1 ITGA4 FKBP1A HOMER1 CHRAC1 MYBL1 SNRPD2 SPRY2
SGK1 CLSPN AEN CX3CL1 MSRA SV2A RAB5C PRMT2IP SLC16A1 HIRIP3 MIS12 CHAC2 UMPS GRID1 PPIL1 NDC80 CCT2 GGCT SLC25A17 CDC7 CYRIB GAL3ST4 EMB SERPINE2 SMC4
NUS1 CENPF TUBA1B CDCA5 METAP1 PUM3 ARHGAP18 KIF20A TIMCC VANGL1 LCMT2 TP53RK ACOT7 POFUT1 SH3BP1 LRRC59 KHSRP GATA4 ABCG2 TMA16 FOXO6 PALS2 TUBB6 E2F3 FIGNL1
MRPL39 MILR1 MTFR2 CCNB2 PER2 DAAM2 ELOVL5 CENPQ EIF4A3 TUBB4A MPP2 SLC35F2 FAM222B DBF4 DPYSL3 EXOSC2 RAB14 ZNF207 PPIF ECT2 FAM3C POLR3D TAC4 PDE10A BCCIP
BAALC DCAF13 MMP16 MCM6 IDH3A TRAP1 ERCC6L DOT1L PLIN4 LRFN1 NPR2 TMED2 ATN1 XRCC6 CD276 DUSP6 TIPIN CSTF1 SELENOF EIF2B3 DNAJB11 MORF4L2 VAPA PPP1R14C AIFM1
IRF2BPL CALM1 TRMT6 IFT25 SLC26A2 ZCCHC10 XBP1 UTP3 NSD2 CCT4 TPX2 B4GALT5 ALDH16A1 SAMD1 OPA3 RASSF3 STK39 MAGOHB CSPG5 NCAPD3 CCDC77 LARS1 CYB5B NFATC2IP NR4A1
FOXM1 TMEM165 HMMR DR1 PAK1IP1 MYBL2 PTPN1 MPZL1 LYAR EXTL1 KIFC1 POLD2 YBX3 ANXA5 DESI2 SHTN1 DYNC2I2 DLX1 CCT5 DGKG SRPK1 SIPA1L3 PFAS SLC35G2 TTI1
TACC3 GMNN MAFG EXTL2 HNRNPAB PNPT1 HSPA5 DEPDC1 FANCD2 PDE7A NOP58 UBA2 KDR EXOSC9 PNO1 NANOS1 NIFK SAP130 SKA2 MAP7D2 CDK2 GINS3 SGO1 DKK1 BDH1
MMP15 RAB17 HAUS8 EIF1AX PPP1R8 CMSS1 PRR11 UTP11 STEAP3 ZFAND6 DCLRE1B SLCO3A1 MCAM DNAAF5 RMI2 RIPK4 POMP RAPGEF4 DDX56 YWHAZ CDKN2C CEP72 CHCHD3 KLF10 CERS2
SOX8 MSANTD4 TP73 LOXL3 SLC43A3 SLC39A8 SCD5 PPP2CA RGS16 SNAI1 ST8SIA1 SRPRA JPT1 DNAJC10 CHUK NPAS2 SLC25A22 SLC24A5 NKAIN4 CEBPG PLIN2 CBX6 CABLES2 PTBP1 ITPRIP
NECTIN1 POLR2D KIF22 CSPG4 CACYBP RAB11A CCNF RABIF GINS1 RARS1 GOLT1B C8orf48 SLC35B4 HSP90B1 IER3IP1 TRIP13 CEP170B DIAPH3 CDC25B PXDN RAVER1 IL27RA ARMC1 PSMB2 PARP2
TAGLN2 NSMCE4A SLC2A3 PDCL3 POLR2K PBK B3GAT1 HAGH KIF14 TUBB CMPK2 SET POLE2 CD200 USP48 GNG12 PLAUR PRC1 NCAPG2 BTG3 NUP35 UCK2 SIMC1 PRPSAP1 DUSP4
SPDL1 CHRNA5 DNAJB1 ALDH1A1 CLSTN1 TCEA1 ERFE FOSL1 CTDSPL SH3TC1 PDIA6 CCNK ARID3B BAG3 CDK1 TTK SACK1D RRP12 EHD3 ADCY8 SF3A1 CHEK1 PEX26 ZDHHC5 CBFB
EEIG2 E2F7 NME1 UBAP1L YWHAB FAM89A NDUFAF8 EME1 AURKB AKR1B1 PLEKHO2 NASP DCK NEDD9 EGR3 MAPK4 MYBBP1A PPRC1 PNRC2 ARHGDIB CENPL MSMO1 IGFBPL1 RRP1B MPPED2
MAPK1IP1L SEPTIN11 SLC31A1 STIL PMF1-BGLAP FGF13 IER2 RBM14-RBM4 NSUN2 SCGB1D1 POLR1G BCL2 ILF2 SLC19A3 LDHA AHCY HOOK2 LAP3 ITGB3BP PTDSS1 BAMBI NEK2 PRG2 RAD54L TGFA
HEY1 LONRF2 RCC2 OSBPL6 LBR NLRC5 QSOX2 BUB3 SSRP1 TICRR INTS9 STX3 APMAP BAG5 SUV39H1 NPAT CKS1B RBPMS2 KCTD5 UBE2A PRPF40A TPD52L1 SH2D4A ATG3 MPLKIP
NUCKS1 ATAD2 ARHGEF39 ESCO2 ODF2 ZNF850 ZNF689 GRID2 PGM1 DARS2 HSPA4 INAFM2 ATP5IF1 CENPK ZWILCH ERLIN1 ANP32E ERH CCND1 CDON TFDP1 PHLDA2 PLPP3 TOPORS ZNF706
DENR DGCR8 CHL1 RFWD3 HRNR ETV1 STEAP1B TSPAN13 NAA40 CPSF6 SSR3 COQ2 MTFR1 MCM10 B3GNT5 AGPAT5 B4GALT6 EIF3B POLA1 LTV1 TFRC TFAP2C NPR1 CRY1 LARP1
INIP RTN3 ERGIC1 UGT8 PLK2 MAT2A MRPS11 MAML3 GPM6B TNFRSF10B DUSP5 BCAR1 PNPO NDE1 RAD21 DYNLL2 ATL2 TM4SF1 MMACHC SRXN1 MRPS16 FAM216A MGST2 GRPEL1 TENT4A
CENPI ATAD5 SAC3D1 PSMG1 PRKCD PELO STRBP STK17A HARS1 NRM CDC20 AIMP2 PIGW ABHD3 MRPL36 ELOVL2 ACTN4 LYSET CTSC MSH2 ETS2 MAPKAP1 MICALL2 KPNA2 EIF4A1
SHC1 MKI67 L2HGDH MCM4 TPMT NUDT15 ZBTB12 CRKL RELT CCT6A TRIM45 PTPRE MRPL46 SLC20A1 CCDC15 H2AZ1 NEURL1B PPP3R1 SEH1L CIP2A MCM5 OAS3 TUBG1 POTEF HNRNPUL1
VASH1 NCBP2 TSPAN7 MOB4 TNFRSF19 NPTX2 LYPLA1 PLAGL2 PGK1 DLX2 TIMM23 KMT5A TOMM5 SLC25A4 COQ10B RNF138 CENPU IMP4 SLC25A19 NEDD4L AK2 RCHY1 ADSS2 GNG10 VKORC1L1
MAGEF1 DPF1 PSMC1 PPA1 DEK MARS2 APOLD1 PRKAR1A MAP2K1 CHST11 THUMPD3 CHTF18 RAB6B PIMREG GPD2 TFCP2L1 CMC2 GNA12 RGS1 DYNLL1 RFC5 AGMO CYTL1 PTTG1 PLK4
MACIR SMIM12 MTHFD1 FIRRM OPRD1 MAP3K9 RBBP4 TCP1 C1orf74 SPRY1 SH2D5 BZW1 TMEM201 YBX1 ITGA10 TIMM21 CD1E FXYD7 NCAPH NUP43 RAB7A EPHB3 RRM1 SLC25A44 PABPC1
BCL7A DHCR7 NRCAM ZC3HAV1 PGP KAT2A VRK1 CALM2 YEATS4 MERTK NOL7 GLO1 MFSD2A ORC6 CDC25A EIF4H ZGRF1 SYNPO2L CENPN TCEAL9 RNASE1 MLEC STK40 LCLAT1 HMGB3
ARHGEF16 SERP1 PDXK SCLY HCCS HTR7 THBS2 E2F1 EPOP CDC6 NES FABP5 WDR82 WDR76 GRWD1 TRIM65 TSR1 PDXP DUSP12 RDH11 NOLC1 SOCS1 PTGFRN UBR7 RNF128
PYCR3 THAP12 SF3B6 ERO1A RCN1 TRAIP PARP9 PDGFA PSMC2 RHEB SAR1A KRR1 NCAM1 ABRACL SGO2 ALAS1 PRPS2 CTPS1 BRIP1 GSTO1 ARHGDIA QPCT JAM3 PRPF4 PSMD12
MTBP XRCC2 ANKRD44 AKAP5 SASS6 NHP2 PLSCR1 PITRM1 C3orf70 LRP8 EIF4EBP1 PRKCA PTGES3 IQCJ-SCHIP1 BCAP29 GINS4 DTL PRRC2A NUSAP1 NUP188 GLRX3 IKBIP ANLN FHL2 TGFBR1
PACC1 EIPR1 CBX1 PPM1G DCTPP1 TPGS2 UBE2C TUBB2A RIOK1 MLXIPL SLC35F6 DNAJC5 ATP6V0D2 SH3D19 GLE1 SLC35A4 SDCBP ATP5MC1 STX6 TCF19 CAP1 NIF3L1 HTRA1 MZT1 SMIM44
UBASH3B CPSF3 CD58 TUBA1C PLEKHB2 SLC16A6 RPA3 TRMT10C RHNO1 VSIG2 EHD4 POU3F2 UBTD2 BRD7 C9orf40 NCK2 PSMG4 SLC39A14 GALE VMP1 ZNF639 CCDC141 CFAP20 SPTBN2 TONSL
ADAT3 MFN2 FRMD4A PDXDC1 CYTH3 MIS18A RACGAP1 COL1A2 TGM2 ACSL3 HNRNPF ELAVL1 FHOD1 PTP4A2 POLR1F GABPB1 EIF3J SERBP1 RNPS1 RELL1 BUB1B RIPOR2 TTL PRPF38A WLS
IFT56 PMP2 STAMBPL1 LETM1 SCOC TUBB3 HSBP1 NAE1 NARS1 METTL1 PLK3 ZNF503 ROPN1 TMTC4 POLR1D ENG FBXO5 GPR180 CKAP2 UNG SMARCA4 HMBS SRP9 EIF4G1 ARL6IP1
ZCCHC3 PDCD5 CBX2 SLC25A21 GGH NFE2L2 TFB2M RAN CHAMP1 INPP5F YTHDF1 CSE1L PRIM1 EBNA1BP2 MRM2 ADAMTS1 FMNL3 ENO2 SLBP SURF4 HMGA2 SSR1 CCDC134 KIF23 CLN8
E2F4 PINX1 G3BP1 M6PR FANCA FASN SUCNR1 EXOSC3 CENPM PSIP1 IPO5 EEF2KMT PI15 USP32 PLAT INCENP MSN TRIM27 HNRNPD LRIG1 IRF1 NCAPD2 UBE2S RFLNB RBM12
DPYSL5 SPTSSA AP3M2 UBE2T SH3TC2 HHEX GDF15 OLFM1 PSMA4 LSM12 ADRA2A SRSF1 CLPB HMGA1 ADIPOR1 SLC37A4 FIP1L1 F2R MCMBP SEPTIN4 WDR89 CKS2 PDCD6 SYTL5 EI24
TEX30 GPD1L CBR3 RFC3 SDC1 POC1A PIF1 KIF18A NPTXR OLA1 ZNF200 PLPBP SRPX2 BIN3 CCDC47 RAD51AP1 ANP32A C1QBP RAB33B SPINDOC MAK16 FBXO45 LRRC8D LDLRAD3 LITAF
SLC22A23 NUF2 DDX18 FCGR2C NOCT AKT1 NCS1 HYOU1 EZR CSTF3 CDCA7 DPP3 DSG2 FABP7 SQSTM1 TMEM163 PSMA5 RBBP8 ALKBH2 FAM110A NIBAN2 FAM167A BCL2L12 UXS1 RRS1
ZNF595 TAFA5 TOMM40 CBX5 CORO1C SNX10 HUNK GNL3 EZH2 PCMT1 TRIB1 SLC2A1 N4BP3 PTPN3 NOL11 SUV39H2 ADGRB2 PRNP SLC2A6 MTA2 RALB RNF157 RBM27 CHSY1 CDC123
MEX3C RTL10 BRIX1 ADGRE5 SFXN1 PITPNC1 PSMD11 KIF18B RCAN2 PLK1 GPX1 MTMR1 INSYN2B MOGAT2 STARD3NL PLBD1 ELOVL6 BTN2A2 ETF1 CHAF1B CTHRC1 NFATC2 ZNF738 PAIP1 ARL2BP
DSN1 CDCA3 NAA15 LUM ALDH1A3 SDC3 TSLIG3B CEP128 BTN3A2 STOM DKC1 RND3 BTF3L4 LDLR ZNF697 IARS2 HNRNPR FTSJ1 ZNF114 TEDC2 HPDL PHLDA1 RFC4 ATP6V1G1 UBIAD1
GCSH RAB8A GPC4 PUDP NACC1 TIPE1 FXYD5 SETD1A

Study: GSE213588
